# Genes Down-Regulated In HttQ74 Changed Genes Before Transgene Induction In PC12 Cells GSE10581

Organism: Homo sapiens
Source: Enrichr library HDSigDB Human 2021
Set type: gene signatures collected for Huntington's disease research
Resource: https://www.hdinhd.org/

Genes (62):
- AMHR2 (anti-Mullerian hormone receptor type 2)
- AMPD3 (adenosine monophosphate deaminase 3)
- ANKRD42 (ankyrin repeat domain 42)
- ARHGAP18 (Rho GTPase activating protein 18)
- ASMT (acetylserotonin O-methyltransferase)
- ATP6V1G2 (ATPase H+ transporting V1 subunit G2)
- ATRIP (ATR interacting protein)
- B3GALNT1 (beta-1,3-N-acetylgalactosaminyltransferase 1 (Globoside blood group))
- CACNG2 (calcium voltage-gated channel auxiliary subunit gamma 2)
- CISD3 (CDGSH iron sulfur domain 3)
- DLGAP1 (DLG associated protein 1)
- DNAJC13 (DnaJ heat shock protein family (Hsp40) member C13)
- DTX3 (deltex E3 ubiquitin ligase 3)
- FLYWCH1 (FLYWCH-type zinc finger 1)
- FN3KRP (fructosamine 3 kinase related protein)
- FRMD8 (FERM domain containing 8)
- FRMD8P1 (FERM domain containing 8 pseudogene 1)
- HELB (DNA helicase B)
- HM13 (histocompatibility minor 13)
- IER5L (immediate early response 5 like)
- KCNB2 (potassium voltage-gated channel subfamily B member 2)
- KCNC1 (potassium voltage-gated channel subfamily C member 1)
- KCTD14 (potassium channel tetramerization domain containing 14)
- KRT1 (keratin 1)
- KRT7 (keratin 7)
- LGALS1 (galectin 1)
- LTBP3 (latent transforming growth factor beta binding protein 3)
- MAD2L1BP (MAD2L1 binding protein)
- MAPK13 (mitogen-activated protein kinase 13)
- NIM1K (NIM1 serine/threonine protein kinase)
- NR2C1 (nuclear receptor subfamily 2 group C member 1)
- OASL (2'-5'-oligoadenylate synthetase like)
- OCM (oncomodulin)
- OCM2 (oncomodulin 2)
- PEX16 (peroxisomal biogenesis factor 16)
- PIH1D1 (PIH1 domain containing 1)
- PIK3R3 (phosphoinositide-3-kinase regulatory subunit 3)
- PPM1D (protein phosphatase, Mg2+/Mn2+ dependent 1D)
- PPM1L (protein phosphatase, Mg2+/Mn2+ dependent 1L)
- PSMB8 (proteasome 20S subunit beta 8)
- PTGDR (prostaglandin D2 receptor)
- PTRHD1 (peptidyl-tRNA hydrolase domain containing 1)
- REEP3 (receptor accessory protein 3)
- RFLNB (refilin B)
- RNF151 (ring finger protein 151)
- S100A13 (S100 calcium binding protein A13)
- S1PR5 (sphingosine-1-phosphate receptor 5)
- SEC23A (SEC23 homolog A, COPII component)
- SERINC5 (serine incorporator 5)
- SLC39A6 (solute carrier family 39 member 6)
- SLC5A5 (solute carrier family 5 member 5)
- SLC66A2 (solute carrier family 66 member 2)
- SNX18 (sorting nexin 18)
- SPA17 (sperm autoantigenic protein 17)
- SPECC1L (sperm antigen with calponin homology and coiled-coil domains 1 like)
- TCF7L2 (transcription factor 7 like 2)
- TDRD5 (tudor domain containing 5)
- TLE3 (TLE family member 3, transcriptional corepressor)
- TMEM150A (transmembrane protein 150A)
- TTC9 (tetratricopeptide repeat domain 9)
- TTF2 (transcription termination factor 2)
- ZMYND8 (zinc finger MYND-type containing 8)

Study: GSE10581
